Gene list: CPC012 VCAP 24H-h5902-10.0
Species: Homo sapiens
Database: Enrichr library LINCS L1000 Chem Pert
Set type: genes differentially expressed after treatment with a drug or compound
Resource: https://clue.io/

Up-regulated or higher (14):
- GYG2 (glycogenin 2)
- SMARCA4 (SWI/SNF related BAF chromatin remodeling complex subunit ATPase 4)
- CRYGB (crystallin gamma B)
- CDC40 (cell division cycle 40)
- DNAJC24 (DnaJ heat shock protein family (Hsp40) member C24)
- COG7 (component of oligomeric golgi complex 7)
- TARBP1 (tRNA guanosine 2 -O-methyltransferase TARBP1)
- BABAM2 (BRISC and BRCA1 A complex member 2)
- DNAH3 (dynein axonemal heavy chain 3)
- ASGR2 (asialoglycoprotein receptor 2)
- CRYGA (crystallin gamma A)
- APRT (adenine phosphoribosyltransferase)
- COL11A1 (collagen type XI alpha 1 chain)
- APOC4 (apolipoprotein C4)

Down-regulated or lower (7):
ATP2B3 CDKN1C CIZ1 DTNA FGA HAVCR1 ICMT
